# Abiraterone acetate_NCI-H2030

Organism: Homo sapiens
Source: Harmonizome dataset Tahoe Therapeutics Tahoe 100M Perturbation Atlas
Set type: drug perturbation
Association: gene-drug perturbation associations by differential expression of gene following drug perturbation
Measurement: gene expression by RNA-seq

Abiraterone acetate perturbation in NCI-H2030 cell line (Tahoe Therapeutics)

Increased expression (100):
- ERO1A (endoplasmic reticulum oxidoreductase 1 alpha)
- IGF2 (insulin like growth factor 2)
- ACTG1 (actin gamma 1)
- IGFBP3 (insulin like growth factor binding protein 3)
- FTH1 (ferritin heavy chain 1)
- ROBO2 (roundabout guidance receptor 2)
- THSD4 (thrombospondin type 1 domain containing 4)
- UBASH3B (ubiquitin associated and SH3 domain containing B)
- PARD3 (par-3 family cell polarity regulator)
- PYGL (glycogen phosphorylase L)
- LPP (LIM domain containing preferred translocation partner in lipoma)
- TRIO (trio Rho guanine nucleotide exchange factor)
- LOC112694756 (uncharaterized LOC112694756)
- DOCK4 (dedicator of cytokinesis 4)
- FMNL2 (formin like 2)
- CMIP (c-Maf inducing protein)
- EGFR (epidermal growth factor receptor)
- HSPA8 (heat shock protein family A (Hsp70) member 8)
- HSPA5 (heat shock protein family A (Hsp70) member 5)
- SAMD4A (sterile alpha motif domain containing 4A)
- FLNB (filamin B)
- SHANK2 (SH3 and multiple ankyrin repeat domains 2)
- SRGAP1 (SLIT-ROBO Rho GTPase activating protein 1)
- PTK2 (protein tyrosine kinase 2)
- HLA-C (major histocompatibility complex, class I, C)
- ERBIN (erbb2 interacting protein)
- AKAP12 (A-kinase anchoring protein 12)
- BNIP3L (BCL2 interacting protein 3 like)
- ANKRD11 (ankyrin repeat domain 11)
- CAVIN1 (caveolae associated protein 1)
- FNDC3B (fibronectin type III domain containing 3B)
- EIF4H (eukaryotic translation initiation factor 4H)
- CYTH1 (cytohesin 1)
- SIPA1L1 (signal induced proliferation associated 1 like 1)
- UTRN (utrophin)
- GPRC5A (G protein-coupled receptor class C group 5 member A)
- PRRC2A (proline rich coiled-coil 2A)
- KDM3A (lysine demethylase 3A)
- NDRG1 (N-myc downstream regulated 1)
- SMOC1 (SPARC related modular calcium binding 1)
- MTHFD1L (methylenetetrahydrofolate dehydrogenase (NADP+ dependent) 1 like)
- FNBP1L (formin binding protein 1 like)
- DYNC1H1 (dynein cytoplasmic 1 heavy chain 1)
- SF3B1 (splicing factor 3b subunit 1)
- MEF2D (myocyte enhancer factor 2D)
- EXT1 (exostosin glycosyltransferase 1)
- RPS4Y1 (ribosomal protein S4 Y-linked 1)
- PPP3CA (protein phosphatase 3 catalytic subunit alpha)
- SVIL (supervillin)
- SMURF2 (SMAD specific E3 ubiquitin protein ligase 2)
- NEDD4L (NEDD4 like E3 ubiquitin protein ligase)
- UGCG (UDP-glucose ceramide glucosyltransferase)
- RSRC2 (arginine and serine rich coiled-coil 2)
- RPL13A (ribosomal protein L13a)
- PITPNC1 (phosphatidylinositol transfer protein cytoplasmic 1)
- NFAT5 (nuclear factor of activated T cells 5)
- SERPINE2 (serpin family E member 2)
- FLNA (filamin A)
- ARHGEF28 (Rho guanine nucleotide exchange factor 28)
- HNRNPC (heterogeneous nuclear ribonucleoprotein C)
- BCAR3 (BCAR3 adaptor protein, NSP family member)
- AP2B1 (adaptor related protein complex 2 subunit beta 1)
- RBM8A (RNA binding motif protein 8A)
- PLEC (plectin)
- ACTN1 (actinin alpha 1)
- RBM39 (RNA binding motif protein 39)
- PTPRJ (protein tyrosine phosphatase receptor type J)
- VCL (vinculin)
- CRIM1 (cysteine rich transmembrane BMP regulator 1)
- SBF2 (SET binding factor 2)
- STC2 (stanniocalcin 2)
- TBC1D8 (TBC1 domain family member 8)
- SLC25A6 (solute carrier family 25 member 6)
- CHN1 (chimerin 1)
- KTN1 (kinectin 1)
- WAC (WW domain containing adaptor with coiled-coil)
- ERRFI1 (ERBB receptor feedback inhibitor 1)
- HNRNPR (heterogeneous nuclear ribonucleoprotein R)
- MYH9 (myosin heavy chain 9)
- RPL3 (ribosomal protein L3)
- KIRREL1 (kirre like nephrin family adhesion molecule 1)
- DCAF8 (DDB1 and CUL4 associated factor 8)
- ANGPTL4 (angiopoietin like 4)
- ITGB5 (integrin subunit beta 5)
- CABIN1 (calcineurin binding protein 1)
- MRTFA (myocardin related transcription factor A)
- CASC3 (CASC3 exon junction complex subunit)
- SRRM2 (serine/arginine repetitive matrix 2)
- DIP2B (DIP2 acetate--CoA ligase B (putative))
- SIK3 (SIK family kinase 3)
- RASAL2 (RAS protein activator like 2)
- RERE (arginine-glutamic acid dipeptide repeats)
- KMT2E (lysine methyltransferase 2E (inactive))
- UBR5 (ubiquitin protein ligase E3 component n-recognin 5)
- HERC4 (HECT and RLD domain containing E3 ubiquitin protein ligase 4)
- RPL35A (ribosomal protein L35a)
- ARHGAP26 (Rho GTPase activating protein 26)
- ZNF335 (zinc finger protein 335)
- BMPR1B (bone morphogenetic protein receptor type 1B)
- KCNMA1 (potassium calcium-activated channel subfamily M alpha 1)

Decreased expression (100):
GAPDH, PM20D1, PDE4D, GRAMD1B, VIM, HSP90AB1, RPS27A, UBC, PTMA, TM4SF1, TXNRD1, PABPC1, TFPI2, HSP90AA1, FTL, ASPH, FGB, WWOX, RPL23, LANCL1, NPM1, RPL19, CALM2, BIRC3, TOP2A,
RPS15, ENO1, RPS23, MT2A, PRKDC, NUCKS1, MAP1LC3B, ACTR2, AREG, IER3, EIF4A1, RPS29, ARL6IP1, TUBA1B, TNPO1, CCT5, PSMD14, CCT4, RPS5, RPL9, KLF6, RPL8, SRP14, NNMT, LRPPRC,
NAP1L1, DSCAM, RPS24, SEMA3C, EIF5B, NTN4, PKM, RPS25, CCT8, TFPI, SLC7A11, RTN4, FGG, S100A10, SFPQ, CXCL2, EDIL3, NR4A2, HMGB1, RPS11, RPS8, UQCRB, HSPA9, RPL4, YWHAB,
RPLP2, NDUFB3, RPS12, PSMA7, PAPOLA, RPS16, RPLP0, HSPD1, FAM107B, ANKRD28, RPL15, CXCL8, ATP1B3, DNAJC5, RPLP1, CALU, DENND4A, RPL36A, ZFAND6, PNRC1, MYL6, CBX3, RB1CC1, PTGES3, ATP5F1E
